Organism: Homo sapiens
Source: DSigDB
Evidence: expression signature from Connectivity Map microarrays

Up in HL60 cells (7):
AP1S1 COG5 HIRA HMGCS1 LMNB1 RAD23B RCC1

Compound: josamycin
